Gene list: Genes Down-Regulated In Expression In SA01 Vs VUB03 NPCs GSE7178
Species: Mus musculus
Database: Enrichr library HDSigDB Mouse 2021
Study: GSE7178
Set type: gene signatures collected for Huntington's disease research
Resource: https://www.hdinhd.org/

Genes (46):
- Aifm1 (apoptosis-inducing factor, mitochondrion-associated 1)
- Atp6ap2 (ATPase, H+ transporting, lysosomal accessory protein 2)
- Bex6 (brain expressed family member 6)
- C1galt1c1 (C1GALT1-specific chaperone 1)
- Cdc42se2 (CDC42 small effector 2)
- Chm (CHM Rab escort protein)
- Chml (choroideremia-like)
- Dcakd (dephospho-CoA kinase domain containing)
- Ddx3x (DEAD box helicase 3, X-linked)
- Ddx3y (DEAD box helicase 3, Y-linked)
- Elp5 (elongator acetyltransferase complex subunit 5)
- Enox2 (ecto-NOX disulfide-thiol exchanger 2)
- Fundc1 (FUN14 domain containing 1)
- Helq (helicase, POLQ-like)
- Hsdl2 (hydroxysteroid dehydrogenase like 2)
- Itgb1bp1 (integrin beta 1 binding protein 1)
- Kdm4b (lysine (K)-specific demethylase 4B)
- Lamp2 (lysosomal-associated membrane protein 2)
- Mbtps2 (membrane-bound transcription factor peptidase, site 2)
- Mcts1 (malignant T cell amplified sequence 1)
- Morf4l2 (mortality factor 4 like 2)
- Mospd2 (motile sperm domain containing 2)
- Mrps33 (mitochondrial ribosomal protein S33)
- Mtmr1 (myotubularin related protein 1)
- Ndufb11b (NADH:ubiquinone oxidoreductase subunit B11B)
- Nkap (NFKB activating protein)
- Pdha1 (pyruvate dehydrogenase E1 alpha 1)
- Pdha2 (pyruvate dehydrogenase E1 alpha 2)
- Prdx4 (peroxiredoxin 4)
- Psmd10 (proteasome (prosome, macropain) 26S subunit, non-ATPase, 10)
- Pura (purine rich element binding protein A)
- Rap2c (RAP2C, member of RAS oncogene family)
- Rbbp4 (retinoblastoma binding protein 4, chromatin remodeling factor)
- Rbbp7 (retinoblastoma binding protein 7, chromatin remodeling factor)
- Rnf213 (ring finger protein 213)
- Septin6 (septin 6)
- Slc25a14 (solute carrier family 25 (mitochondrial carrier, brain), member 14)
- Tceal1 (transcription elongation factor A (SII)-like 1)
- Trappc2b (trafficking protein particle complex 2B)
- Trappc3 (trafficking protein particle complex 3)
- Uba1 (ubiquitin-like modifier activating enzyme 1)
- Ube2a (ubiquitin-conjugating enzyme E2A)
- Usp11 (ubiquitin specific peptidase 11)
- Wdr44 (WD repeat domain 44)
- Xiap (X-linked inhibitor of apoptosis)
- Xpnpep3 (X-prolyl aminopeptidase 3, mitochondrial)
